amoxicillin rattus norvegicus gpl341 gse2354 chdir
Rattus norvegicus, Enrichr library Drug Perturbations from GEO 2014

Study: GSE2354
Set type: genes differentially expressed after treatment with a drug or compound
Resource: http://www.ncbi.nlm.nih.gov/geo/

Up-regulated or higher (282):
Tceal9, Ghitm, Slc35a1, RT1-Bb, Hif1a, Dcn, Uqcrq, Rpn1, Gpx2, Gdi2, Reg3b, Slc9a3, Hspd1, Ugt1a5, Tmbim6, Morf4l2, Sdf2l1, Slc27a4, Dad1, Tmem176a, Morf4l1, Rrm2, Ssr4, Ndufb6, LOC100911498,
Manf, Calm1, Crip1, Plet1, Atp1a1, Chchd10, Uqcrc1, H1f0, Rab11a, Anxa5, Aprt, Ndufb3, Itgb1, Ca12, Sgk1, Hmgcr, Dusp6, Sec23b, Atp1b1, Nadk, Guca2a, Mapk6, Muc3a, Ifitm1, Serp1,
Hpgd, LOC366772, Sdhb, Canx, Ppa1, Plekhb2, Ezr, Dmpk, Cd63, Gja1, Atp5pd, Arhgdia, Muc13, Klf9, Rpa3, Lgals3, Prom1, Ca2, Hsp90aa1, Clu, Reg3g, Zg16, Ptges3, Mrfap1, Uqcrfs1,
Cdx2, P4hb, Hspb6, Cdh17, Ttc3, Cyp4f1, Prr13, Sptbn1, Rps15a, Tpm1, Nudt4, Fndc3b, Slc37a1, Twf1, Ugp2, Cycs, Pcna, Gars1, Cyp51, Skp1, Mbd2, Mep1a, Prdx6, Mgst3, Fos,
Atp5mc1, Sult1c2a, Lypd8, Aqp3, Plac8, Cox7b, Slc25a5, Etfb, Nptn, Ubap2, Serpinh1, mt-Nd1, Nedd8, Abcb1a, Cnn1, Hspa5, Suclg2, Ifitm3, Tagln, Ostc, Bub3, Glrx, Ptma, Cd59b, Atp2b1,
Actn1, Fdps, Akr1b1, Pls1, Hk2, Abol1, Mep1b, Pcp4, Hspe1, S100a6, Coa3, Uqcr10, Krt20, S100a10, Fabp2, Ccnd2, Tpm3, Rpl36al1, Mgp, LOC683399, Fkbp2, Ap3d1, Sub1, Snx3, mt-Nd3,
Hmgcs1, Dmbt1, Actg1, Hsp90b1, Dstn, Tns1, Arf4, Ddx3x, Gucy2c, Max, Slc4a2, Sqle, Hmgb2, Tmed10, Cap1, Ywhah, S100g, Gprc5a, Vcp, Glul, Hnrnpl, Ak2, Bpnt1, Duox2, Gcnt3,
Tpm2, Cd55, Psma1, Ccn2, Pdia3, Eif3c, Tst, Scd, Fasn, Sqor, Ahcyl2, Ms4a8, Slc16a1, Stt3b, Sec61g, Gnai3, Actn4, Tmprss2, Muc2, Mcl1, Pmp22, Csrp1, Tspan1, Gda, Fdft1,
Rfk, Dpep1, Cyc1, Nme2, Fam120a, Stat3, Ssr2, Cox7a2, Retsat, Atp2a3, Gabarap, Slc6a8, Cltc, Atp5mc3, Vapa, Atp5po, Atp5f1e, Arf1, Actg2, Pdhb, Flna, Pdia6, Cyb5b, Dbi, B3galt5,
Clca4, Cox6a1, Akr1b15, Slc50a1, Eif5a, Uqcrc2, Nckap1, Fth1, Des, Acadl, Gapdh, Tmem45b, Sdhd, Nqo1, Surf4, Spcs1, Lrrc59, Tubb4b, Hspa8, Hsd3b2, Ran, Mdh2, Odc1, Lgals1, Sv2b,
Rt1-ec2, Hnrnpa3, Tpi1, Micos10l1, Ca4, LOC100912446, Higd1a, B2m, Tubb2a, Eif2s2, Arpc1b, Lgals4, Ifi27, Emp1, Epb41l3, Ywhaq, Pgam1, Fam111a, Cdc50a, Eps8l2, Npm1, Actr2, Cox5b, Gramd2b, RAB1,
Plaat3, Sec13, Slc26a3, Msmo1, Ca3, Atp5f1c, Calr

Down-regulated or lower (329):
Acaa2, Acat1, Actb, Adcy6, Add3, Adgrg1, Adh1c, Adipor1, Adnp, Akt1, Anapc5, Aoc1, Aplp2, Apoa1, Apob, Arglu1, Arhgap18, Arhgdib, Arhgef1, Arl6ip1, Arrdc1, Aspn, Atp5f1a, Atp5f1b, Atp5pb,
Atp6v0c, Axin1, Bmp4, Bok, Btg1, Btg2, Capn2, Ccnd1, Ccnl2, Cd47, Cd9, Cdc42, Cdh1, Cdk16, Cdkn1a, Cert1, Chkb, Clca1, Cldn3, Clic1, Clk1, Col1a1, Col3a1, Col4a1, Col4a2,
Col4a5, Col5a1, Copg1, Cox4i1, Cox8a, CRA, Cstb, Ctdsp1, Ctnnb1, Ctse, Cyba, Cyp3a9, Ddx17, Ddx39b, Ddx6, Decr1, Dhrs9, Dnpep, Dynll2, E2f6, Echs1, Edn1, Eef1g, Eef2, Efhd2,
Eif1, Eif3e, Eif3f, Eif3h, Eif4g2, Epas1, Epcam, Fau, Fcgbp, Fcgrt, Fgfr2, Flcn, Fuca1, Fuca2, Glcci1, Gls, Gnas, Gnb2, Gng5, Gpi, Gpx4, H19, H3f3b, Hadh, Hba-a2,
Hbb-b1, Hexb, Hmgn1, Hmgn2, Hnrnpu, Hsd11b2, Hsd17b11, Hsp90ab1, Id3, Ids, Igfbp5, Igfbp7, Il13ra1, Impdh2, Ist1, Itga1, Itgb4, Itm2b, Itm2c, Jun, Klf3, Klf4, SETD8, Krt19, Lad1,
Laptm4a, Lck, Limd2, Eef1a1l1, LOC100360491, C1h19orf33, LOC100363838, Ctdsp2, LOC100365443, Smim24, LOC100909788, LOC100910406, LOC100911030, Zfas1, LOC257642, Gpr15lg, Micos13, LOC363306, Dpp3l1, Tspan15, LOC679475, Cul7, H2az2, Rps2-ps42, Cox6b1,
Arln, Lpl, Lrp10, Lsr, Ltbp4, Ltbr, Man2a1, Man2b1, Mapk3, Marcks, Mbtps1, Mfap4, Mff, Mlf2, Mmp2, Mprip, mt-Co1, mt-Co2, mt-Nd2, Mt1a, Mt2, Mtch1, Muc1, Myh9, Ncoa4,
Ncstn, Ndufb4, Nedd4, Nfat5, Nfe2l2, Nfyc, Nit2, Nop53, Nos2, Npc2, Npm1, Nxf1, Oaz2, Ocln, Oxct1, Papss1, Pfkp, Pfn1, Pgap4, Plekha1, Plpp2, Plxnb2, Polr2m, Ppm1l, Ppp3ca,
Prdx1, Prkab1, Psmb5, Ptprf, Pyy, Rab11b, Rab14, Rack1, Rbm3, Rbm5, 2510039O18Rikl, Sltm, Bltp2, Prxl2a, Rsrp1, Naa12, Rpl10, Rpl11, Rpl12, Rpl13a, Rpl15, Rpl17, Rpl18, Rpl18a, Rpl19,
Rpl22, Rpl23, Rpl23a, Rpl24, Rpl27, Rpl27a, Rpl28, Rpl3, Rpl30, Rpl31, Rpl32-ps3, Rpl34, Rpl35, Rpl37, Rpl4, Rpl41, Rpl5, Rpl7, Rpl7a, Rpl8, Rpl9, Rplp0, Rplp1, Rps10, Rps11,
Rps12, Rps13, Rps14, Rps15, Rps16, Rps17, Rps19, Rps2, Rps20, Rps21, Rps23, Rps24, Rps26, Rps27, Rps27a, Rps29, Rps3, Rps3a, Rps4x, Rps5, Rps7, Rps8, Rps9, Rpsa, Ruvbl2,
Sat1, Sbf1, Sdc4, Sdf2, Selenop, Serinc3, Sf3b1, Sfr1, Shisa5, Slc11a2, Slc25a3, Slc25a36, Slc35c1, Slc35f5, Slc40a1, Smad7, Smagp, Smpd1, Sparc, SPINK3, Spint2, Srsf2, Sval1, Synj2, Tacc2,
Tcf21, Tcf4, Tff3, Tfrc, Tgfbi, Timp3, Tle5, Tmem164, Tmem37, Tmsb4x, Tnfrsf14, Tnk2, Tob2, Tpm4, Tcrb, Trim28, Tsc22d1, Ttc1, Txn1, Txnip, Ubb, Ube2h, Vasp, Vdac2, Ybx1,
Ypel3, Ypel5, Zfp36l2, Zfp219
